# CPC014 PHH 24H-BRD-K64857848-10.0

Organism: Homo sapiens
Source: Enrichr library LINCS L1000 Chem Pert
Set type: genes differentially expressed after treatment with a drug or compound
Resource: https://clue.io/

Up-regulated or higher (18):
ADCY2 ATF2 BFSP2 BZW2 CLEC16A DPT EIF4ENIF1 GH1 GULP1 IKZF1 ITGB5 ITGB6 LSM14A MPC2 RRP1B THAP11 TM4SF1 WWC2

Down-regulated or lower (69):
CRISP3, PLS1, HLA-DMA, ATP6V1E1, CDK1, ASB4, CCHCR1, BATF, DRD1, PSMC6, ZDHHC6, CRK, MRPS16, HOXA11, TMEM230, DTNA, NPAS2, C6orf62, IKBKB, KYAT3, DSG2, ATP6V0E1, KHDRBS1, TGFB1, CD55,
HEMK1, TOP2A, ATF5, CIAO3, SLC30A3, IGFBP1, HLA-DOA, PPP2R5B, CCDC40, LINC01565, CDC14B, GM2A, APMAP, OGFOD2, HLA-DRA, ACO2, DNAI2, ENPP1, DHRS2, YJU2, EPRS1, RPL39L, CEP83, AHNAK, DNAH3,
RABGAP1, ATOX1, C19orf53, GGA1, CD247, BBS4, ATXN7L1, PIGB, APEH, STAT5B, ATP9A, LBP, FXYD7, TAF6, DCP1A, CCDC33, RABEPK, CERS4, AQP1
